Organism: Homo sapiens
Source: Harmonizome dataset LINCS L1000 CMAP Signatures of Differentially Expressed Genes for Small Molecules
Set type: small molecule perturbation
Association: gene-small molecule associations by differential expression of gene following small molecule perturbation
Measurement: gene expression by L1000 assay

Increased expression (37):
1060P11.3, IGKV4-1, SFN, S100A7, HSPA6, CBR3, HSPA1A, ADM, G6PD, NID1, HSPA8, UPP1, PLPP3, KRT6A, XIST, CEBPA, CLU, HSPH1, FOSL1, THBD, CDKN1A, GJA1, PLIN2, CHST15, FTH1,
GCLM, AKR1C1, PCOLCE2, JUN, RGCC, SLC7A11, ME1, IGKV1-5, TXNRD1, JCHAIN, SQSTM1, HMOX1

Decreased expression (26):
CXADR, TCN1, BEX1, CEACAM6, SORL1, RARRES1, LGALS3BP, TNFSF10, SOX4, SFRP1, ERBB3, PTGS2, KRT7, CYP3A5, SRSF6, RPS27L, RGS2, CPS1, GMDS, IFITM3, NRIP1, DDB2, GATA2, CYBA, UGT2B28,
PIK3R1

Gene list: BRD-A06929388_-666_HT29_6.0_h_10.0_um
